Organism: Mus musculus
Source: Enrichr library HDSigDB Mouse 2021
Set type: gene signatures collected for Huntington's disease research
Resource: https://www.hdinhd.org/

Genes (1691):
Aass, Abcg4, Abhd10, Abhd14b, Abhd16a, Abi2, Abt1, Abtb1, Acaa2, Acadl, Acadvl, Acat2, Acbd6, Ache, Acp1, Acsl1, Acsl6, Acta2, Actc1, Actg2, Actn1, Actn4, Actr3b, Acvr1b, Acvr1c,
Acvrl1, Adam17, Adam22, Adam9, Adap1, Adarb2, Adat1, Adck1, Adcy3, Adcy5, Add1, Add2, Add3, Adgrb3, Adgre1, Adk, Adprh, Aen, Afdn, Agap1, Agfg1, Agpat3, Agtrap, Ahsa1, Aif1l,
Aig1, Akap1, Akap13, Akap7, Akap8, Akap8l, Aldh1a3, Aldh3a2, Aldh7a1, Aldoa, Alg12, Alg2, Alg8, Alkbh4, Ambp, Amfr, Anapc1, Anapc11, Anapc7, Ank2, Ank3, Ankrd13a, Ankrd34a, Ankrd39, Ankrd40,
Ankrd63, Anln, Anpep, Antxr1, Ap1m2, Ap2a2, Apoa2, Apoe, App, Appl1, Aprt, Arc, Arcn1, Arf5, Arfgap2, Arfip2, Arhgap12, Arhgap26, Arhgap31, Arhgap9, Arhgdia, Arhgdib, Arhgef2, Arhgef7, Arl3,
Arl6, Armc1, Armc6, Armcx1, Armcx2, Arpc3, Arpp19, Arrb1, Asb3, Asf1a, Asf1b, Asic2, Asns, Aspscr1, Asrgl1, Astn1, Atad3a, Atat1, Atcay, Ate1, Atf2, Atg12, Atg3, Atl3, Atp1b2,
Atp1b3, Atp6ap1, Atp6ap2, Atp6v0a1, Atp6v0a4, Atp6v0c, Atp6v0d2, Atp6v1a, Atp6v1b1, Atp6v1b2, Atpsckmt, Aup1, Aven, AW551984, B2m, B3galt4, B3galt5, B3glct, B4galt4, B4galt5, B4galt6, B9d1, Baat, Babam1, Bach1,
Bad, Bag6, Banf1, Bap1, Bbox1, Bcan, Bcas2, Bcat1, Bcdin3d, Bckdhb, Bcl11a, Bcl2l13, Bcl9, Bclaf3, Bco2, Bcs1l, Bex1, Bex6, Bhlhe40, Bhlhe41, Bicc1, Bid, Bin3, Birc6, Bloc1s6,
Bmerb1, Bola1, Bpnt1, Bri3bp, Brinp1, Brwd3, Bsdc1, Btbd8, Btk, Bud23, Bzw2, C1galt1c1, C1qa, Cab39l, Cacna2d2, Cacnb3, Cacng2, Cacng3, Cacng5, Cacng8, Cadm2, Cadm4, Calcoco1, Calcrl, Caly,
Camk2b, Camk2d, Camkk2, Camta2, Cand1, Capza2, Capzb, Carhsp1, Caskin1, Castor1, Cav1, Cbs, Cbx1, Cbx3, Cbx8, Cby1, Ccdc134, Ccdc167, Ccdc187, Ccdc51, Ccdc66, Ccdc71l, Cck, Ccnyl1, Ccs,
Ccsap, Cct6b, Cct7, Cct8, Ccz1, Cd14, Cd164, Cd302, Cd320, Cd81, Cdadc1, Cdc20, Cdc37l1, Cdc42, Cdc42bpa, Cdc42ep1, Cdc42ep3, Cdc42se2, Cdc45, Cdca7, Cdh13, Cdh20, Cdh22, Cdh23, Cdh8,
Cdipt, Cdkn2aip, Cdr2l, Cds2, Cdyl2, Cebpz, Celf2, Celsr2, Cenph, Cenpv, Cep112, Cep128, Cep89, Cep97, Cers2, Cers4, Cert1, Cfap184, Cfap36, Cfap45, Cfap97d1, Cfhr4, Cfl1, Cfl2, Cgas,
Chaf1a, Chaf1b, Chic2, Chmp6, Chn2, Chpt1, Chrm2, Chrm3, Chrnb2, Chst1, Chst11, Ciapin1, Cib1, Cilk1, Cirsr, Clec4e, Clec7a, Clip1, Clip3, Cln5, Clnk, Clstn1, Clta, Cmpk1, Cmtm6,
Cmtm7, Cnnm2, Cnp, Coa8, Coasy, Cog6, Commd1, Commd10, Commd5, Commd9, Comp, Cope, Cops4, Coq3, Coq8a, Coro7, Cox17, Cox5a, Cox6a1, Cox7b, Cplx1, Cpt1a, Cpxm2, Crabp1, Cracdl,
Cradd, Crat, Crk, Crlf1, Crmp1, Cryz, Cse1l, Csmd3, Csnk1a1, Csnk2a1, Ctbp1, Ctdspl2, Ctnnbip1, Ctnnbl1, Ctnnd2, Ctsb, Ctsc, Cul3, Cuta, Cux1, Cx3cl1, Cx3cr1, Cxcl14, Cxxc1, Cyb561d2,
Cyb5r1, Cyld, Cyp39a1, Cyp4x1, Cyria, Dag1, Dapk2, Dazap1, Dazap2, Dbi, Dbn1, Dbnl, Dbt, Dcaf17, Dcph1, Dcps, Dct, Dctn1, Dctn3, Dctn4, Dctn5, Dcun1d5, Dcx, Ddb1, Ddc,
Ddx1, Deaf1, Desi1, Det1, Dgat2, Dgkb, Dgke, Dgkh, Dgkz, Dhcr7, Dhrs13, Dhrs4, Diaph3, Diras1, Diras2, Dlat, Dlg1, Dlgap4, Dnaaf1, Dnaja1, Dnaja3, Dnajb7, Dnajc6, Dnal1, Dnase1l1,
Dnm1l, Dnm2, Dnttip2, Doc2a, Dock1, Dolpp1, Dpf1, Dpysl3, Dpysl4, Dpysl5, Dr1, Dram1, Drc8, Drd1, Drg2, Dscam, Dstn, Dtwd1, Dusp10, Dusp28, Dusp3, Dut, Dync1i2, Dynlrb2, Dyrk1b,
Ebag9, Ecel1, Ech1, Eci3, Eef1d, Efemp2, Efhd1, Efnb2, Ehbp1l1, Ehd3, Eif1, Eif2a, Eif2ak2, Eif2s1, Eif3c, Eif3e, Eif4a1, Eif4a3l1, Eif4ebp2, Eif4h, Eif5a, Elf2, Elf3, Elf4, Elmo1,
Elmo3, Elmod1, Elob, Elovl2, Elovl6, Elovl7, Elp1, Elp4, Emc6, Emc9, Emcn, Entpd2, Entpd3, Entpd7, Eola1, Epb41l1, Epb41l3, Epg5, Epha4, Ephb3, Epm2a, Epn3, Eps15, Eps8l2, Erbin,
Erc1, Ergic1, Ergic2, Ern1, Erp29, Erp44, Esd, Esrra, Ethe1, Evi2a, Exo5, Exoc1, Exog, Ezh1, Fabp5, Fads3, Faf2, Fah, Fam114a2, Fam120c, Fam162a, Fam171a2, Fam184a, Fam234b, Far1,
Fbl, Fbp1, Fbp2, Fbxl16, Fbxl2, Fbxl6, Fbxo25, Fbxo3, Fbxo42, Fbxo44, Fbxw4, Fbxw5, Fech, Fem1a, Fez1, Fgb, Fgf1, Fgfr1, Fgfr1op2, Fgr, Fhit, Fhl2, Fhl3, Fibcd1, Fibp,
Fig4, Filip1, Filip1l, Fip1l1, Fiz1, Fkbp11, Fkbp14, Fkbp3, Fkbp7, Flot2, Flvcr2, Flywch2, Fmn2, Fnbp1, Foxo1, Foxo3, Foxo4, Foxp4, Fryl, Fsd1, Fsip1, Fto, Fubp1, Fundc1, Fxn,
G3bp1, Gabarapl1, Gabbr1, Gabra2, Gabrb3, Gabrg1, Gad1, Gad2, Gak, Gal3st1, Galnt12, Gapdhrt2, Garre1, Gatad2b, Gatb, Gatd1, Gbgt1, Gda, Gdap1, Gdap1l1, Gdi1, Gdpd5, Gemin5, Get1, Gfap,
Gfra2, Ggt1, Ggt5, Gigyf2, Git2, Gk2, Glce, Gldc, Glg1, Glmn, Glod4, Glrx, Glt6d1, Gltp, Gmcl1, Gmeb1, Gmeb2, Gnal, Gnas, Gnb2, Gnb4, Gng12, Gng13, Gng4, Gnpda1,
Golt1a, Gpam, Gpn3, Gpr158, Grb14, Gria3, Gria4, Grid1, Gripap1, Grn, Grsf1, Grtp1, Gsn, Gspt1, Gss, Gsta13, Gstk1, Gstm2, Gstm5, Gstz1, Gtf2ird2, Gtf3c2, Gtf3c6, Guk1, H2ac19,
H2ac20, H2ax, H3c13, H3c14, Hace1, Hagh, Haus2, Haus5, Haus8, Hbp1, Hddc2, Hebp1, Hebp2, Hecw1, Helb, Herc6, Hexa, Hhip, Hic2, Hip1r, Hipk3, Hmbox1, Hmgb1, Hmgn3, Hmgn5,
Hnrnpa1, Hnrnpa2b1, Hnrnpa3, Hnrnph2, Hnrnpk, Hnrnpll, Homer1, Homer2, Hpcal4, Hrh3, Hs6st2, Hsbp1, Hsd17b4, Hsd3b7, Hspa12a, Hspe1-rs1, Htra2, Huwe1, Icam5, Idh3g, Ifrd2, Ift81, Igf2bp1, Igsf5, Igsf8,
Ik, Il1rapl2, Ilk, Ilrun, Immt, Impdh1, Inava, Ing5, Inip, Ino80, Inpp4a, Inpp5e, Insr, Ints3, Ip6k1, Iqsec1, Irf5, Irgq, Islr, Isy1, Itfg1, Itga7, Itgav, Itgb3bp, Itpk1,
Itsn1, Jpt1, Jtb, Kazn, Kcnab2, Kcnb1, Kcnd2, Kcnip3, Kcnj2, Kcnn1, Kcnt1, Kctd1, Kctd12, Kdelr1, Kdelr2, Khdrbs2, Kif14, Kif16b, Kif21a, Kif7, Kif9, Klf13, Klhdc3, Klhdc7a, Klhl20,
Klhl6, Klk1b3, Klk6, Knop1, Kpna1, Kpna6, Krcc1, Krt16, Krt5, Krt81, Krt83, Kyat1, Kynu, L1cam, L2hgdh, Lamp2, Lamp5, Lamtor1, Lamtor5, Ldb3, Leprotl1, Letmd1, Lgalsl2, Lhfpl3, Lhfpl4,
Lingo3, Llgl1, Lmbrd1, Lnx2, Lonrf3, Loxl3, Lpar1, Lrch4, Lrfn4, Lrp12, Lrrc57, Lrrc7, Lrrtm4, Lsm14a, Lsm4, Luzp1, Lxn, Ly6g6e, Lynx1, Lypd6b, Lypla2, Lysmd3, Lzts1, Lzts2, Lzts3,
Macf1, Mad2l1bp, Madd, Maf1, Mageh1, Magi1, Magi2, Maip1, Malsu1, Man2b2, Maob, Map1a, Map2, Map2k2, Map2k7, Map4k2, Map7d2, Mapk3, Mapk8, Mapk8ip3, Mapkapk5, Mapre2, Mapt, Marchf5, Marchf7,
Marchf8, Marf1, Mau2, Mavs, Mbnl2, Mboat7, Mbp, Mcc, Mcee, Mcemp1, Mcmbp, Mcph1, Mcrip2, Mdh1, Mecp2, Med18, Med20, Med21, Med24, Med25, Med29, Med30, Megf9, Meltf, Memo1,
Metap1d, Metap2, Mettl15, Mfap3, Mff, Mfsd2a, Mgat4b, Mgll, Mgme1, Mia2, Micos13, Mid2, Mindy1, Mindy2, Mink1, Mlf1, Mlf2, Mllt1, Mmachc, Mmadhc, Mmp16, Moap1, Mon2, Mpc2, Mpdu1,
Mphosph6, Mpi, Mplkipl1, Mpp2, Mrm1, Mrnip, Mrpl10, Mrpl34, Mrpl35, Mrps27, Ms4a7, Msantd3, Msh6, Msl3, Msrb1, mt-Atp8, mt-Co1, mt-Co3, Mtarc2, Mtch2, Mthfs, Mtif3, Mtmr1, Mtpap, Mtx2,
Mug5, Mustn1, Mvd, Mx2, Myef2l, Myh10, Myh6, Myl3, Myl4, Myo1b, Myo1d, Myo5a, Mypop, N4bp2, Naa16, Naalad2, Nadk2, Napg, Nasp, Nat1, Naxd, Nbeal1, Ncan, Ncaph, Ncdn,
Nckap1, Ncln, Ndc80, Ndrg3, Ndrg4, Ndufa10, Ndufa11, Ndufa12, Ndufa7, Ndufa9, Ndufaf2, Ndufaf3, Ndufaf4, Ndufaf8, Ndufb4, Ndufb7, Ndufc1, Ndufs3, Ndufs7, Ndufv1, Ndufv2, Necab2, Necab3, Necap1, Nectin3,
Nedd4, Nek1, Nek3, Nek8, Neu1, Nfix, Nfkbia, Nfkbiz, Nfyc, Ngb, Ngef, Ngrn, Nhsl2, Nin, Nipa2, Nipal1, Nipsnap2, Nisch, Nit1, Nkain1, Nkx6-2, Nlgn2, Nlgn3, Nme3, Nme4,
Nmt1, Noc2l, Nolc1, Nop58, Nos1, Npas3, Nr2c2, Nr2c2ap, Nr2e1, Nr4a3, Nrde2, Nrgn, Nrip2, Nrxn2, Nsa2, Nsdhl, Nsfl1c, Nsg2, Nt5c, Ntrk2, Nts, Nucb2, Nudt16, Nudt22, Nudt3,
Nuf2, Nufip1, Numa1, Nup160, Nup35, Nusap1, Nxt2, Oat, Obscn, Ociad2, Odc1, Odf2, Oga, Ogdh, Ogfrl1, Olig1, Olr1, Oma1, Orc1, Orc6, Ormdl1, Ormdl2, Osbp, Osbpl11, Osbpl3,
Osgep, Otof, Otud1, Otud6b, Otud7b, Oxa1l, Oxr1, Oxsr1, P3h4, P4ha1, Pabpc4, Pabpn1, Pabpn1l, Pacrg, Pacrgl, Padi4, Pak1, Pak2, Pak6, Papss2, Paqr8, Pard6a, Pard6g, Patz1, Pbx1,
Pcbp3, Pcbp4, Pcdhb16, Pcdhb2, Pcdhga8, Pcdhgc5, Pcgf6, Pclaf, Pclo, Pcm1, Pcna, Pcp4, Pcsk1n, Pcyt2, Pdcd11, Pdcd6, Pdcd6ip, Pdcd7, Pde10a, Pde12, Pde1b, Pdf, Pdhx, Pdk1, Pdlim1,
Pdxdc1, Pdxk, Pdxp, Pdzd2, Pdzd4, Pdzd8, Pef1, Pelo, Pex11a, Pfdn6, Pfkl, Pfn1, Pgam2, Pgd, Pgghg, Pgk1, Pgp, Phactr4, Phf1, Phip, Phyhip, Phyhipl, Pi4k2a, Pick1, Piezo1,
Pigb, Pign, Pik3ca, Pik3r5, Pinx1, Pip5k1c, Pitpnb, Pkia, Plau, Plbd2, Plcb1, Plcg2, Plcl1, Plekha1, Plekha3, Plekha7, Plekhb2, Plekhg2, Plekhj1, Plp1, Plpp2, Pls3, Pmepa1, Pmpca, Pmpcb,
Pnp, Poc5, Pold3, Pold4, Pole3, Polg2, Poli, Polk, Polm, Polr1c, Polr1d, Polr3h, Polr3k, Pomgnt1, Pomgnt2, Pon1, Pon2, Pou3f3, Ppbp, Ppfia1, Ppfia2, Ppid, Ppm1a, Ppp1ca, Ppp1cc,
Ppp1r13b, Ppp1r14a, Ppp1r16a, Ppp1r17, Ppp1r1a, Ppp1r2, Ppp1r7, Ppp1r9a, Ppp2r2a, Ppp2r2c, Ppp2r2d, Ppp2r5d, Ppp3ca, Ppp6c, Ppp6r1, Ppp6r2, Pradc1, Prdx1, Prdx3, Prdx4, Prickle2, Prkn, Prmt1, Prmt9, Prorp,
Prpf6, Prps1l1, Prr14l, Prr15, Prr5, Prrc2c, Prss23, Prxl2c, Psmb1, Psmc5, Psmd7, Psme1, Psme3, Psmg1, Psph, Ptbp3, Ptdss2, Ptgfrn, Ptn, Ptpmt1, Ptpn5, Ptprd, Ptprf, Ptprn, Ptprn2,
Pts, Pttg1, Pum1, Purb, Pus3, Pus7, Pygl, Rab11a, Rab11fip5, Rab18, Rab26, Rab30, Rab33a, Rab36, Rab3gap1, Rab5b, Rab5if, Rab8a, Rab9b, Rabep1, Rabepk, Rabif, Rac3, Rad1, Rad18,
Rad51c, Rad9a, Ralgapb, Ramp1, Ranbp10, Ranbp3, Rangap1, Rap1a, Rap2b, Rap2c, Rarres2, Rasal1, Rasd2, Rasgrp2, Rb1cc1, Rbbp9, Rbfox2, Rbm10, Rbm14, Rbms1, Rbmxl1, Rbmxl2, Rbx1, Rcl1, Reck,
Relch, Rell2, Rfxank, Rgcc, Rgs1, Rgs3, Rhbdf2, Rhobtb1, Rhoh, Rhoj, Rhot1, Ric1, Ric8a, Rims1, Rita1, Rlim, Rmdn1, Rmdn3, Rmi1, Rnase4, Rnf111, Rnf114, Rnf115, Rnf138rt1, Rnf214,
Rnft1, Ropn1l, Rpa1, Rph3a, Rpl10-ps3, Rpl10l, Rpl13, Rpl13a, Rpl23, Rpl3, Rpl30, Rpl31, Rpl37a, Rpl5, Rpl6, Rpl8, Rpl9, Rpn2, Rpp40, Rps10, Rps16, Rps5, Rraga, Rragd, Rrp15,
Rsl1d1, Rsl24d1, Rtca, Rtl8a, Rtn4, Rtn4rl1, Rtp4, Rtraf, Rusf1, Rwdd2a, Rwdd2b, Ryr3, S100a10, S100a14, S100b, S1pr3, Sack1d, Sacs, Samd8, Samm50, Sbf1, Scamp3, Scoc, Scrn3, Scube3,
Scyl2, Sdc3, Sde2, Sdhb, Sec13, Sec23a, Sec31a, Sec61g, Seh1l, Sel1l, Sema4a, Senp8, Sephs1, Serinc3, Serpinc1, Serpine2, Setbp1, Setd6, Setd7, Sez6, Sf1, Sf3b2, Sfpq, Sfxn1, Sfxn3,
Sfxn5, Sgk1, Sgms2, Sgpl1, Sh2b1, Sh3bp1, Sh3bp5, Sh3gl3, Sh3pxd2a, Sh3rf1, Shank3, Shisa4, Shisa5, Shisa7, Sidt1, Sin3b, Sirpa, Sirt2, Slc10a4, Slc17a2, Slc17a6, Slc17a8, Slc19a2, Slc1a2, Slc22a4,
Slc22a5, Slc24a2, Slc25a10, Slc25a14, Slc25a3, Slc25a4, Slc25a46, Slc25a51, Slc2a5, Slc30a3, Slc30a5, Slc35a2, Slc35b3, Slc40a1, Slc4a10, Slc4a4, Slc5a7, Slc61a1, Slc6a3, Slc6a7, Slc7a3, Slc7a7, Slc8a2, Slirp, Slurp2,
Smad9, Smagp, Smap2, Smarca4, Smarcb1, Smarcc1, Smc3, Smg9, Smim1, Smim20, Smpd2, Smpdl3b, Smpx, Sms, Smug1, Snap91, Snapc2, Snapc3, Sncaip, Sncb, Snph, Snrnp40, Snrnp48, Snrpa1, Snrpd3,
Snrpg, Snx12, Snx24, Snx4, Snx6, Socs4, Socs7, Son, Sos2, Spag6l, Spag9, Spast, Spatc1l, Spef1, Speg, Spg21, Spns1, Spock1, Spout1, Sppl3, Sptan1, Sptbn2, Sptbn5, Sqor, Sra1,
Srd5a3, Srebf1, Srf, Srfbp1, Srm, Srp19, Srrt, Srsf10, Ssbp1, Ssna1, St13, St3gal5, St6galnac3, St6galnac4, St7, Stag1, Stam, Stard3nl, Stard7, Stau2, Stim2, Stk24, Stk32b, Stk32c, Stk4,
Stoml2, Stox2, Strn, Strn3, Stx1a, Stx8, Stxbp2, Stxbp3, Stxbp5, Suclg2, Sufu, Suox, Suv39h2, Sv2a, Syn2, Syngap1, Syngr3, Synj2, Synpo, Synpo2, Syt10, Syt11, Syt17, Syt9, Syvn1,
Tacc3, Tacr1, Taf4b, Taf7, Taldo1, Taok1, Tap2, Tapt1, Tardbp, Tbc1d10b, Tbc1d15, Tbc1d25, Tbc1d31, Tbc1d8, Tbc1d9, Tbcel, Tbrg4, Tcaim, Tceal1, Tcf12, Tcf25, Tchp, Tctn3, Tdp2, Tekt1,
Tent4b, Tesk2, Tfap2c, Tfrc, Tgfbr1, Tgfbr2, Thap11, Them4, Thra, Thtpa, Thumpd2, Tia1, Timeless, Timm44, Timm50, Timm8b, Tiprl, Tlcd1, Tlcd3b, Tle5, Tlr2, Tlr6, Tlr7, Tlr8, Tmcc2,
Tmco1, Tmed10, Tmed7, Tmem11, Tmem120a, Tmem121b, Tmem128, Tmem130, Tmem135, Tmem150a, Tmem163, Tmem176a, Tmem179b, Tmem19, Tmem208, Tmem214, Tmem256, Tmem38a, Tmem41b, Tmem47, Tmem50a, Tmem98, Tmem9b, Tmf1, Tmpo,
Tnfsf9, Tnnc2, Tnni1, Tnpo3, Tnrc6c, Tob2, Tom1, Tom1l2, Tor1aip2, Tpd52l2, Tpgs2, Tph2, Tpm1, Tpra1, Trap1, Trappc13, Trappc2b, Tril, Trim11, Trim23, Trim39, Trim9, Trmt44, Trmt61a, Trnt1,
Tro, Trpc5, Tsc1, Tsc22d1, Tsc22d3, Tsg101, Tsku, Tspan18, Tspan2, Tspan31, Tspyl4, Ttc21b, Ttc3, Ttc32, Ttc38, Ttpa, Ttyh3, Tubb3, Tubb4a, Tulp1, Tulp3, Tvp23b, Twf2, Twsg1, Txlng,
Txn2, Txndc17, Txnrd1, Tyms, Uba6, Ube2b, Ube2d1, Ube2d3, Ube2e2, Ube2i, Ube2j1, Ube2l3, Ube2l6, Ube2r2, Ube2t, Ubqln2, Ubxn6, Uchl5, Uevld, Ufc1, Ulk3, Uqcc1, Uqcrc1, Uqcrq, Usp11,
Usp16, Usp18, Usp21, Usp46, Usp47, Utp15, Utp23, Utp3, Vamp5, Vapa, Vat1, Vat1l, Vcpkmt, Vdac2, Vgf, Vps13a, Vps13c, Vps25, Vps26a, Vps51, Vrk1, Vsnl1, Vstm2b, Vta1, Vti1a,
Wasf3, Wdr33, Wdr37, Wdr5, Wdr53, Wdr54, Wdr75, Wdr81, Wdr82, Wipf3, Wrap73, Wrn, Wsb1, Wwp1, Wwtr1, Xaf1, Xpnpep1, Xylb, Yap1, Ydjc, Yif1a, Yipf2, Yipf3, Ykt6, Ylpm1,
Ypel1, Yrdc, Zbtb32, Zbtb43, Zbtb8os, Zc3h7b, Zcchc12, Zcchc17, Zdhhc17, Zdhhc6, Zdhhc7, Zfand2a, Zfand6, Zmynd10, Znhit3, Zswim9

Gene list: Differentially Expressed Soluble Proteins In Striatum Of 8 Wk R6/2 Mice PXD004973
